S1pr2 KO mouse GSE7191 sample 2525
Mus musculus, Enrichr library Gene Perturbations from GEO

Study: GSE7191
Set type: genes differentially expressed after knockdown, knockout, mutation or overexpression of the named gene
Resource: http://www.ncbi.nlm.nih.gov/geo/

Up-regulated or higher (222):
Slc23a3, Flot1, Gnb2, Atp5f1a, Sprr2j-ps, Fdft1, Mxd4, Ube4b, Cx3cl1, Ap1b1, Ckap5, Mdh2, Sult4a1, Nrgn, Rac1, Polr2m, Vps26a, Sdhd, Cxxc1, Syt5, Prdx5, Ptma, Map2, Ly6c1, Ptgds,
Slc6a1, Dvl1, Syt11, Manf, Mir686, Nutf2, Syp, Clta, Ndufa8, Uqcr10, Chd4, Scd2, Pgs1, Chrd, Sod1, Eef1a2, Wfs1, Tuba1b, Pura, Pkm, Rpl34, Eno1b, Polr2f, Ndrg4, Ndufb6,
Mal, Fxyd7, Prkcb, Psmb2, Rps3, 2900097C17RIK, Ttr, Clu, Ncdn, Ndufb8, Arhgap39, Ptprn, Nptx1, Ndufb3, Ckb, Plin2, Gria1, Elob, Rngtt, Bnip3, Hspd1, Slc32a1, Nnat, Rpl22l1, Apbb1,
Jund, Nkiras1, Ralbp1, Uqcrq, Exosc7, Pdha1, Lclat1, Mt1, Cox7a2, Apoe, Rpl41, Tmsb10, Atp6v0c, Gabbr1, Chchd10, Atp5if1, Vamp2, Thra, Psap, Cfl1, Rbm42, Mapt, Atp5mj, Surf4, Rtn1,
Ppdpf, Bzw2, Sst, Krtap5-1, Itpk1, Uchl1, Cst3, Rap1gap, Fkbp8, Nomo1, Hspa5, Ptpru, Gtf2f2, Tro, Pfkm, Rhob, Pld3, Apod, Fkbp5, Atp5po, Pigs, Schip1, Mt2, Rps27rt, Rps23,
Uqcr11, Thy1, Ndufv3, Gnai2, Ap2m1, Sprr1b, Ap2b1, Zwint, Tubb5, Dscaml1, Anapc16, Mecp2, Rps7, Cadm1, Pcdhga10, Astn1, Gsk3a, Psmd1, Ywhag, Gng5, Ftl1-ps2, Bcl2l13, Tef, Cox6a1, Dmtn,
Dnaaf10, Maf1, Jtb, Cck, Snrpb, Eef2, Ubc, Sncb, Srsf2, Aaas, Rpl6, Gapdh, Itm2c, Bri3, Pcsk1n, Prdx1, Capzb, Tubb4a, Psma2, Dap3, Trim28, Cirbp, Fth1, Nek7, Tpp1, Ywhaz,
Rabac1, Fkbp4, Stxbp1, Twf2, Srsf11, Mef2d, Cplx1, Gnas, Zbtb17, Epn1, Pqbp1, Gdi1, Ly6h, Slc2a1, Sf3a2, Wdr6, Tspan7, Tubb2a, Arf1, Dbndd2, Micos10, Rps16-ps2, Atp1a1, Akr7a5, Cpe,
Slc7a5, Tuba1c, Prkar1b, Gps1, Hsp90ab1, Grina, Psmd3, Arf5, Hbb-b1, Gm10221, Kcnk1, Rnf167, Hba-a1, Napa, Mlf2, Tspan9, Psma6, Psmd5, Eef1a1, Sft2d1, Pdia6

Down-regulated or lower (378):
Aamp, Actb, Actg1, Actr3, Adgrl1, Adprh, Adrb1, Ago2, Agrn, Ahcyl1, Aip, Akap8l, Akirin2, Aldoc, Anapc11, Anapc5, Ank, Ankrd10, Ankrd33b, Ap1ar, Apba2, Arfgap2, Arhgdia, Arl2bp, Arl6ip1,
Arpc2, Arpp19, Ash1l, Atg2a, Atox1, Atp1b3, Atp2a2, Atp6v0b, Atp6v1b2, Atp6v1c1, Atp6v1d, Atp9a, Atxn7l3, Azin1, B2m, B4galt2, Basp1, BC031181, BC094435, Bcap29, Bcat1, Bckdk, Bdnf, Becn1, Brk1,
Brox, Ca2, Cacnb3, Calb1, Calm1, Cbx6, Ccndbp1, Cdk2ap1, Cdk5, Cdk9, Chgb, Clk1, Clns1a, Clptm1, Cltc, Cnbp, Cndp2, Cntn1, Comt, Copa, Copb2, Cox6c, Cox7b, Cpne3, Cript,
Cs, Csde1, Csf1r-ps, Csnk1e, Csnk1g2, Cstpp1, Ctnnb1, Ctnnd2, Ctps1, Ctsd, Ctsl, Ctss, Cyc1, Cyfip2, Dctn3, Ddx5, Dennd5a, Dipk1b, Dlg1, Dlg4, Dnaja1, Dnajb1, Dnajb5, Dnm1, Dusp1,
Dync1i1, Dynll1, Dynll2, Egln2, Egr1, Egr2, Ehmt2, Eid1, Eif1b, Eif2s3x, Eif4b, Elavl3, Eno2, Entpd4, Erdr1x, Fam98a, Fbxw7, Fos, Fosb, Foxred1, Frmd6, Fscn1, Rufy3, Gaa, Gabarapl1,
Gabrg2, Gad1, Git1, Glg1, Glrb, Gm11353, Gm15772, GM19558, GM20341, Gm6570, Gnai1, Gnao1, Gng10, Gng3, Gorasp2, Grin1, Gstm1, Gstp1, Guk1, H2-T18, Hba-a2, Hcn2, Hdac6, Herc1, Hivep2,
Hk1, Hmgn1, Hnrnpdl, Hprt1, Hsd17b12, Hsp90aa1, Hspa9, Ice1, Igsf8, Ina, Irs2, Itpr1, Josd1, Jph3, Junb, Kcna1, Kcnma1, Kcnq2, Kif3c, Klc2, Klf10, Laptm4a, Lasp1, Lmo4, LOC674800,
Lrp1, Ltbp4, Ltk, Ly6e, Fez1, Macf1, Map2k1, Mapk8ip3, Mat2b, Mcrip1, Mef2c, Mff, Mfge8, Mllt11, Mogs, Morf4l2, Pfn2, Mt3, Mtch2, Mycbp2, Myl12b, Naa60, Nab1, Nab2, Nckap1,
Ndfip1, Ndufa7, Ndufa9, Ndufb5, Ndufc1, Nell2, Nfic, Nfkbib, Ngef, Nptn, Nr4a1, Nrbp1, Nrep, Nsf, Nsg2, Ntsr2, Nudt3, Ociad1, Olfm1, Osbpl5, Palm, Pcp4, Pcsk2, Pdgfa, Penk,
Pgam1, Pgk1, Phpt1, Pik3r2, Pip5k1a, Pisd, Pkp4, Pltp, Ppa1, Ppp1cb, Ppp1cc, Ppp2r1a, Ppp3ca, Ppp3r1, Praf2, Prepl, Prkar1a, Prkcg, Prnp, Psd, Psma3, Ptk2b, Ptms, Ptov1, Ptprs,
Qdpr, R3hdm1, Rab11b, Rab5c, Rab6a, Rack1, Rad21, Ramp1, Rap1gds1, Rapgef4, Rasgrp1, Retreg1, Rnasek, Rnf10, Rnf14, Rnf141, Rnf208, Rnf220, Rpl10, Rpl19, Rpl23a, Rpl3, Rpl36, Rpl37, Rpl37a,
Rpl5, Rpl7, Rpl8, Rplp0, Rplp1, Rps10, Rps15a, Rps17, Rps19, Rps27a, Rps6, Rraga, Rsrp1, Rtn4, Sar1a, Saraf, Sdhc, Selenof, Selenot, Septin7, Septin9, Serinc3, Serpini1, Sgce, Sgpp1,
Sh3bp1, Skp1, Slc25a4, Slc39a7, Slc4a3, Slc6a6, Snap25, Snhg11, Snx4, Sox2, Spats2, Sptan1, Sptbn1, Sptbn2, Add1, Srsf5, Ssrp1, Ssx2ip, Stam, Stmn1, Stmn3, Stmn4, Stub1, Sun1, Syt1,
Tagln3, Tbc1d24, Tbr1, Tcn2, Timm13, Tle5, Tmed9, Tmem119, Tmem165, Tmem38b, Tmsb4x, Tmx2, Tnks2, Tomm7, Tomm70a, Top1, Tpi1, Tpt1, Tra2b, Tradd, Trappc2l, Trim37, Tsc22d1, Tsnax, Ttc3,
Tuba1a, Tuba4a, Tubb3, Txndc12, Txnl4a, U2af2, Ubb, Ube2r2, Ubl3, Uqcrc2, Usp2, Usp5, Vps28, Vsnl1, Wdr1, Wdr13, Wdr45, Wsb2, Xist, Xpr1, Ybx1, Yipf4, Ypel3, Ywhab, Zfand5,
Zfr, Zmiz2, Zmynd11
